Organism: Rattus norvegicus
Source: Enrichr library DrugMatrix
Set type: genes differentially expressed in rat or human cells and tissues after a compound
Resource: https://ntp.niehs.nih.gov/drugmatrix/

Up-regulated or higher (363):
Aadat Abhd14b Abhd17c Acadm Acat1 Acox1 Acss2 Acta2 Adhfe1 Adi1 Adss2 Auh Agrn Agxt2 Aifm1 Ak4 Akap17a Aldh6a1 Amfr Ankrd13c Anp32e Anpep Apbb2 Apoo Arf4
Arid2 Arl2bp Arl6 Arl8b Atad1 Atp1b1 Atp5f1a Atp5mc3 Atp6ap2 Atp6v1a Atrnl1 Bcap31 Bgn Bkgd Bri3 Btbd1 Btf3 C10h5orf15 C13h1orf115 C17h6orf62-ps1 C18h18orf32 C1galt1c1 Calm3 Canx Ccdc47
Ccdc80 Ccl6 Ccni Cd63 Cd74 Cdh1 Cdo1 Cdv3l1 Cela1 Chpt1 Chrna1 Ciao2a Cisd1 Clp1 Clpx Clta Cltc Cmpk1 Cnpy3 Coa5 Col4a1 Col4a5 Col6a3 Copa Coprs
Cox18 Cox7a2l Cpt1a Cryab Cryz Cs Ctbp1 Ctdsp1 Cth Cubn Cx3cl1 Cyb5a Cycs Cyp2e1 Cyp4a8 Dab2ip Dcph1 Ddx27 Decr1 Defb1 Degs1 Dhtkd1 Dnaja2 Dpp4 Dram2
Dstn Dusp3 Dusp7 Dynlt3 Ece1 Eci3 Eef1b2 Efr3a Egf Ehhadh Ei24 Eif4g2 Emcn Epcam Esd Ethe1 Etnk1 Ewsr1 Ezr Fbln5 Fermt2 Fhl1 Fmo1 Fth1 G0s2
G6pc1 Gabarap Gbe1 Gclc Gclm Gdi2 Glul Glyatl2 Gnb1 Gosr1 Grn Gsta3 Gstp1 Gstt3 Gtf2h5 Hadh Hao2 Hbs1l Hcfc1r1 HIAT1 Hibadh Higd2a Hipk1 Hk1 Hmgn1
Hnmt Hnrnpf Hnrnpm Hpgd Hprt1 Hsbp1 Hsd11b2 Hsf1 Hspa8 Hspe1 Hypk Id3 Immt Inmt Ivns1abp Jade1 Jup Kcna2 Kctd6 Kdelr1 Kgd4 Kiaa1191 Pnp Kmt2c L1cam
Lad1 Lamb1 Lamp1 Larp4b Ldhb LOC100910973 LOC120102456 LOC685548 LOC690109 Lrp2 Lrpap1 Lsm14a Ltbp4 Lyplal1 Macir Maf1 Mal2 Manba Map2k1 Marchf6 Mfn2 Mgp Micos10 Mif Mpc1
Mrfap1 Mrpl53 Mrps16 Mrps35 Msh2 Msrb1 Mtmr6 Mtx2 Myh9 Ndfip1 Ndufa3 Ndufa5 Ndufb11 Ndufb5 Nedd4 Nherf1 Nid2 Ninj1 Nit1 Nnt Npm1 Nr0b2 Nudt4 Odc1 Ogt
Pah Parp2 Pbld1 Pcbp1 Pck1 Pecr Perp Pfdn1 Pgam1 Pgk1 Pgrmc1 Plau Plekhb2 Plod2 Pls3 Pnpla2 Podxl Pole4 Ppfibp1 Ppp1cb Ppp2ca Ppp2cb Ppp2r1b Prkd3 Psat1
Ptcd3 Tep1 Ptpn11 Pttg1ip Pxmp2 Pycr2 Pyroxd2 Rab11a Rbbp6 Rbm39 Rbpms2 Rere Rfk RGD1561181 Rhoa Rmnd5a Rnasek Rnf10 Rnf130 Rnf5 Rnpep Rpl23 Rpl39 Rpl6 Rps11
Rps19 Rps20 Rps3a Rps6 Rps8 Rraga Rrp1 RT1-Da Samd4b Scoc Sdcbp Sdhd Sec11a Sec31a Selenof Selenop Septin4 Serp1 Serping1 Sert1 Sf3b2 Sfr1 Shisa5 Slc22a2 Slc25a10
Slc25a33 Slc25a36 Slc37a4 Slc38a2 Slc38a3 Slc3a1 Slc9a3 Smagp Smpd1 Snx2 Snx3 Son Sostdc1 Sparc Spcs3 Spred2 Sptbn1 Srsf11 Srsf5 Stard7 Sts Sub1 Sult1c2a Sumo3 Sypl1
Tcp1 Tfrc Thada Tjp1 Tln1 Tm9sf2 Tmed2 Tmem183a Tmlhe Tmpo Tns1 Tomm20 Tomm22 Tpm4 Tpt1 Tram1 Tsen34 Tspan3 Txn1 Txnip Uba3 Ubl3 Ubqln1 Uhrf2 Umod
Unc5a Upb1 Vdac2 Vdac3 Vegfa Wbp2 Wfdc2 Wls Ybx3 Ywhag Zfand6 Zfp36l2 Zfx

Down-regulated or lower (237):
Abcc4, Acaa2, Acadl, Acp2, Acsm2, Add3, Adora3, Agtrap, Ak3, Akr1a1, Akr1b1, Akr7a3, Alad, Alcam, Ap2m1, Apcs, Apoe, Arpin, Atp2b1, Atp5f1d, Atp5mc1, Atp5mf, Atp5po, Atp6v0b, Bach1,
Banf1, Bola1, Bsg, Bzw1, Calb1, Capn15, Cdc42, Cdc50a, Cdkn1c, Ces1c, Cfl1, Chchd3, Chdh, Cisd3, Cltrn, Cmbl, Comt, Cope, Cops4, Copz1, Cox14, Cox5a, Cox7b, Cpd, Creg1,
Crym, Ctsl, Cxcl12, Dao, Dcxr, Ddc, Ddx6, Dgkg, Dnpep, Dpp7, Dus1l, Eef2, Emc10, Enpep, Erp29, Espn, Exosc4, Fahd2a, Fbxw5, Flna, Foxa3, Fxyd2, Fyttd1, Galnt2, Gc,
Gda, Get4, Ggh, Gldc, Glod5, Gnmt, Gpr21, Gpx3, Grhpr, Gsta2, H1f0, Haao, Hddc2, Hexa, HIST1H4B, Hrg, Hspa5, Iah1, Ibsp, Idh3g, Igfbp5, Inhbe, Itm2c, Khk, Kifc1,
Klc4, Lage3, Lamp2, Laptm4b, Ldhal1, LOC103690178, LOC302085, Lyz2, Lzts2, Macrod1, Map3k12, Mcrip2, Med1, Mgmt, Mgst1, Mmp2, Mpp1, Mpst, Mrpl16, Mrpl18, Mrpl43, Mrpl45, Mrps25, Mtarc2, Mxd4,
Nat8f3, Naxd, Naxe, Ndufb10, Ndufb7, Ndufb8, Ndufv2, Nedd8, Nlgn2, Nme2, Nptxr, Nrep, Ntmt1, Palm2akap2, Papss1, Park7, Pgcka1, Phb2, Pitpnb, Pklr, Pmpca, Polr2g, Pop5, Popdc2, Ppp4r3a,
Prdx2, Prelid1, Prodh2, Prph, Psmb3, Psmb7, Psmc2, Psme1, Psph, Pts, Pxmp4, Rab17, Ran, Rbis, Rbp1, Rdh16, Ren, Retsat, RGD1563521, RGD1564906, RGD1565157, Rnaset2, Rnls, Rpl32, Rpl35a,
Rpp14, Rps17, RT1-DMb, S100a16, S100a4, Sae1, Samm50, Sar1b, Sars1, Sat2, Sc5d, Scn4a, Scnm1, Sdhb, Selenoh, Selenow, Sertad1, Slc22a1, Slc22a12, Slc25a30, Slc4a4, Smad5, Sod1, Sod2, Spp2,
Stard10, Stmn1, Stt3b, Tacr1, Tagln, Tagln2, Tff3, Thap3, Timm13, Tmed7, Tmem14c, Tmem176a, Tmem222, Tmem223, Tmem256, Tmem50a, Tpm2, Trappc5, Trir, Tsc22d4, Tst, Tuba1b, Tubb4b, Tyrobp, Uap1l1,
Ube2b, Uqcc2, Uqcrh, Urod, Use1, Vps51, Vrk3, Wbp1l, Wdfy1, Wdr12, Ybx1, Zdhhc16

Gene list: Acrolein-20 mg/kg in Water-Rat-Kidney-1d
